Organism: Homo sapiens
Source: Enrichr library Sciplex Drug Perturbation Signatures 2025
Set type: genes differentially expressed after treatment with a drug or compound
Resource: https://jaspar.elixir.no/

Up-regulated or higher (497):
ABCA3, ABCB9, ABCC4, ABHD2, ABHD3, ABO, ACOD1, ACTN4, ACVR1, ADAMTS14, ADAR, ADD1, ADGRL1, ADH5, ADORA2B, AEBP2, AFDN, AFG2A, AGPAT3, AHDC1, AK1, ALAS2, ALDH1A2, ALOX5, AMMECR1,
ANK1, ANKFY1, ANO10, APTX, ARF1, ARG2, ARHGAP24, ARHGAP4, ARHGAP5, ARL15, ASCC1, ASH1L, ASH2L, ATF6, ATG12, ATG7, ATM, ATP11B, ATP2B1, ATRX, ATXN2, AUH, AVL9, BABAM2, BAZ1A,
BAZ2A, BDP1, BICD1, BLM, BMP2K, BPTF, BRD4, BUB1B, C2CD3, CA8, CAMKMT, CAPZB, CARM1, CCAR1, CCDC47, CCDC91, CCNC, CCS, CCT3, CD46, CD47, CD58, CDC14A, CDC42SE2, CDIN1,
CDK19, CELF1, CEP250, CFDP1, CHD7, CHD9, CHMP6, CLASP2, CLTC, CLU, CMC4, CMIP, CNOT4, CNTNAP2, COA1, CR1L, CRADD, CSPP1, CSTF3, CTBP2, CTCFL, CTSD, CTTN, CUX1, DBF4B,
DCAF6, DCAF7, DDI2, DENND1A, DENND1B, DENND4C, DENND5A, DESI2, DHRS3, DIAPH3, DMD, DMWD, DNAAF9, DNAJC16, DNAJC6, DNAJC7, DNM2, DOCK2, DOCK9, DYM, DYNC2I1, DYNLT1, DYRK3, EIF3H, EIF4E,
EIF4G3, ELF2, ELL, ELOVL6, ELP4, EMC8, EML2, ENOSF1, EPB41, EPC2, EPS15, ERBIN, ERC1, ETNK1, EXOC6, EXPH5, FAM13A, FAM13B, FAM178B, FAM193A, FAM193B, FAM216A, FASN, FBXL17, FBXO28,
FHIT, FKBP5, FRYL, FTL, FYN, GALK2, GALNT5, GARRE1, GATAD2A, GKAP1, GLCE, GLG1, GLYR1, GMEB1, GNB1, GNGT1, GNPDA1, GNS, GOLGA2, GOLGA4, GPC5, GPR107, GRAMD1A, GRB2, GRTP1,
GSE1, GTF2IRD1, GTF3C1, GTPBP2, GYPE, HADHA, HAUS6, HBZ, HELZ, HERC1, HERC2, HIPK2, HIVEP1, HM13, HNRNPR, HNRNPUL1, HSD17B10, HSDL2, HSPA1A, HSPA4, ILRUN, IMMP2L, INO80, IP6K1, IQGAP3,
ITCH, ITFG1, ITGA5, JADE1, JPT2, JUP, KAT6B, KCNK1, KDM7A, KIAA0232, KIAA1958, KIF13A, KIF18B, KIF4A, KLHL22, KMT2A, KMT2E, KPNA3, KPNB1, KRT18, KSR1, LARP1, LARS1, LARS2, LATS1,
LGR4, LIMA1, LMAN1, LMNB1, LRBA, LRPPRC, LRRC61, LSM14A, LYN, MACC1, MACROD1, MAN1A1, MANBA, MAP4, MAP4K3, MAPKAP1, MARK4, MAU2, MBNL2, MCPH1, MCU, MEIOB, MFSD2B, MIB1, MICAL3,
MINK1, MKI67, MLLT1, MLXIPL, MMAB, MMS22L, MOB3A, MON2, MORF4L1, MOSMO, MRPL14, MRTFB, MTCL2, MTHFD2L, MXI1, MYL4, MYO16, MYO19, MYO1D, N4BP2L2, NAA16, NAP1L1, NBAS, NBEAL1, NCAPG,
NCOA1, NDUFAF2, NDUFV3, NECTIN2, NEDD4L, NEK1, NFATC3, NFIA, NHSL3, NKTR, NOL4L, NPEPPS, NPL, NR2F2, NR6A1, NSD3, NSMCE2, OLA1, ORAI2, PAN3, PAPOLA, PARPBP, PCMT1, PCMTD1, PDE3B,
PDLIM1, PDSS2, PEX14, PGRMC2, PHACTR2, PHKA2, PIAS1, PIGL, PIGU, PIK3CA, PKM, POLA2, POLR1A, POTEF, PPP1R12B, PPP2R5C, PPP4R1, PRELID2, PRKAR1B, PRKD2, PRR11, PSMA1, PSMD12, PSMD5, PTGES3,
PTH2R, PTPN1, PTPN11, PUM3, PXDN, R3HDM2, RAB31, RAB40C, RABEP1, RABEP2, RABGAP1L, RAD17, RAD18, RALGAPA1, RAPGEF2, RASA2, RBM15, RBM5, RBMX, RCOR1, RELN, RERE, RFC3, RHAG, RHBDD3,
RHOBTB3, RHOT1, RILPL1, RIPOR3, RNF169, ROBO2, RORA, RPL37, RPS24, RSRP1, RUFY1, RWDD4, SACS, SAE1, SAMD8, SAMHD1, SATB2, SCAF11, SCYL1, SDCCAG8, SECISBP2L, SENP1, SEPTIN6, SFXN2, SGMS1,
SIPA1L3, SKP1, SLAIN2, SLC25A1, SLC25A25, SLC25A36, SLC25A37, SLC38A9, SLC39A9, SMCHD1, SMG6, SMIM44, SMYD3, SND1, SNRNP70, SOD2, SORCS1, SOX6, SPIDR, SPTLC2, SRPK2, SRRM2, SRSF9, SSH1, ST3GAL2,
ST8SIA6, STK38, STX18, STX6, SWI5, SYCP2L, TANGO2, TASP1, TBC1D5, TCF20, TCF3, TEAD1, TEC, TENM1, TENT4A, TFB1M, TFR2, THOC2, TIGD5, TLK1, TLN1, TM2D1, TM9SF3, TMED10, TMEM120B,
TMEM165, TMEM245, TMEM263, TMEM63A, TNFRSF1B, TNKS, TNPO2, TOP2A, TP63, TPGS2, TRANK1, TRAPPC9, TRNAU1AP, TRRAP, TSC22D2, TSG101, TTC3, TUSC3, U2SURP, UBAC1, UBAP1, UBE2D2, UBE2H, UBE2R2, UBE3C,
UBR2, UGGT2, UNC13D, USP20, USP22, USP24, USP34, USP42, USP6NL, UXS1, VPS13D, VPS26A, VPS41, VPS54, VWA8, VWDE, WDFY3, WDR27, WDR4, WDR44, WNK1, WWP2, XBP1, XPO5, XPO6,
XXYLT1, YWHAE, YY1, ZBTB35, ZCCHC7, ZDHHC17, ZFAT, ZFYVE28, ZMYM4, ZMYND8, ZNF292, ZNF43, ZNF431, ZNF451, ZNF609, ZNF611, ZNF655, ZNF800, ZNRF1, ZRANB2, ZSCAN5A, ZSWIM6

Down-regulated or lower (499):
MAN2A1, PDLIM5, IGF2R, SEPTIN9, DLK1, GTF3C2, MAML2, ANXA7, ETFA, ANKRD11, DHDDS, MTFR1, LMTK2, LIMD1, INTS7, WAC, RPS19, RPF2, MTHFD1L, HSP90AB1, VDAC2, GCLM, PTBP2, KIF15, YARS1,
UBN2, SEPTIN11, MYT1, RPL9, YES1, VTI1A, ASXL2, PTPRS, UBTF, ZNF627, CLIP1, NLN, EFTUD2, DIAPH1, ESF1, XRCC6, CAPN2, NPM1, KMT2C, NUP205, SEC31A, BSG, ABL2, GNL2, RNPEP,
WDR76, GATAD2B, RASSF3, XKR3, VKORC1L1, MICU1, TRIM24, CRKL, UBE3D, PIK3CB, GFPT1, DDX56, CANX, SCFD2, JARID2, PCED1B, KANSL1, ZNRF3, SPG11, TPX2, IDI1, SDF4, RICTOR, CLINT1, PRKDC,
LMAN2, CEP152, XRCC2, INPP5B, PPP1CC, TPST2, KRT8, GPD2, TMEM273, RPS6KB1, VHL, FNDC3A, ARL6IP6, LBR, ANXA1, KIF1B, MRPS18B, RPS18, FLVCR1, AP2M1, PRKAR2B, PPP1R12A, XRCC5, PLCL1, ANP32B,
VMP1, FAM171A1, CLIC1, TM9SF2, CD44, AP3B1, RPL37A, SSBP3, PIKFYVE, SUPT6H, EXOC4, WTAP, NUP210, RANBP3, PPM1G, EIF3A, AGAP1, TM7SF3, PIP5K1A, TRIM28, ARHGAP21, BRAF, AKAP8, PKIB, ITGB1,
DDOST, CCSER2, ACSL3, GOSR1, SRGN, UBA1, KPNA6, PPARD, INSIG1, DOCK7, PPP2R5E, SH2B3, P4HB, FUCA2, BICRAL, RBM14-RBM4, MIA3, TGOLN2, NIBAN1, DIS3L2, DHX9, PWWP2A, BIN3, SCMH1, SMG1,
TFF1, CENPC, CDK6, ZWILCH, PSMB7, NCOA3, XPR1, BTAF1, YBX3, MSI2, CNOT2, TFCP2, STK24, PCGF6, COMMD10, TIMP1, MCAM, ST6GAL1, CREB3L2, ETF1, SLC38A1, SSBP2, ARTN, KHSRP, NCAM2,
IPO7, CNKSR3, MGA, PKN2, ANKIB1, RPL7, LLGL2, PTBP3, IGF1R, MFHAS1, MAP3K20, FLNA, AAGAB, CCDC88C, RPL15, PHACTR4, SMARCA4, FAF1, P2RX1, MRPL37, LONP1, HLTF, SERBP1, CHD4, TAF1D,
ABCC1, MBNL1, ARMC10, TOPBP1, RB1, RAB28, WDFY1, USP47, KTN1, EPRS1, STRN3, H3-3B, LIMK1, SP3, ITSN2, CTCF, STAG2, AGO3, LUZP1, RFX7, MEIS2, GALNT2, ASPH, TUBB, CSNK2A2,
TCP1, RRM2, PPIG, CYTH3, ACO2, TYW1, GNAQ, CCT4, ELP3, TMEM87A, BLTP3A, RNF168, RAB7A, SAMSN1, NCALD, MRTFA, PITPNA, YIPF4, NUP43, EP300, STK40, WARS1, JMJD1C, ZBTB11, PA2G4,
PRKCB, NR3C1, ARID4B, GATA2, MRPL13, KRI1, JAK1, CARS1, CCDC12, NUP160, NDFIP1, ADD3, NDUFS1, ACTR6, DDX46, TYW1B, LIMS1, COG5, PTPRA, TAOK3, CALR, UTP20, CENPF, BAZ2B, NACA,
COPE, CLPTM1, MLXIP, SLC7A11, SIPA1L1, ADIPOR2, MYO3B, CMTM4, CAPNS1, VAPA, SPATA17, FXYD5, PTGES2, TAF3, RNGTT, MVD, REPS1, DDX52, CAB39, KIF2C, UTRN, EIF4G1, TMSB10, METTL8, SRSF10,
ADCY7, SLC39A11, IGF2BP1, KNOP1, ATXN7L1, ZCCHC8, ELL2, ECM1, RBL1, IQGAP1, MCM7, EGLN3, NANS, DIDO1, GOLM2, PCLAF, PRDX5, PABPC1, ESCO1, MTCH2, DROSHA, EIF2S2, MZT2B, USO1, KIDINS220,
CUTA, PRKCSH, SOS2, GPHRA, MTMR2, DAPK1, MINDY2, CEP350, ZNF274, EZH2, CPED1, NUS1, NARS1, TDG, CCDC88A, ERCC1, TNPO3, TNFRSF10A, TMCC1, RBM3, PPP2R2A, FBXW8, SYNRG, OSBPL3, CALU,
FRRS1, FBXW7, FBXO42, VTA1, HSPA5, LOC112694756, CHCHD3, STAT5A, PDIA3, L2HGDH, UBE2G1, UBE2E3, COASY, TMEM184B, PITRM1, ECPAS, TXNRD1, ENPP3, MED27, FYCO1, SSR1, RPS7, CD2AP, RTN4, PIF1,
RNF216, RSL1D1, HADHB, ZFPM2, PICALM, HSPB1, PNISR, PTP4A2, PPARGC1B, CAP1, SFTPA2, ELOF1, NDUFB9, SETX, HSP90B1, MDK, FGF13, GLYAT, WWOX, NUP62CL, POLR2B, POM121, CCDC57, PRDX1, FOXK2,
ENSA, CRPPA, RAPGEF1, SDF2L1, JAK2, SEC11A, MAN1A2, CFLAR, TERF2, ANGEL2, MGAT5, KIF20B, PRIM2, KCTD20, WDR33, HSP90AA1, LDHB, PAFAH1B2, CEP95, SLC7A5, GNA12, SCN9A, PUM1, RTN3, G3BP1,
PPM1E, RPL6, PRKRIP1, BCKDHB, PCDH9, FBXW11, ENO1, ERI3, MBOAT2, HPCAL1, PELI1, GABRG3, GLO1, FBXL13, PSMB1, CKB, SLC2A3, RHOA, DNM1L, ELOVL5, NUDT5, DOCK8, SSR3, CYB5R4, GSR,
GAN, VPS72, TAC4, NUMB, CNOT1, NT5C3A, LAMP2, DENND4A, FANCD2, LETMD1, ATP2A2, MAPK1IP1L, ZEB2, PTK2B, E2F3, TPI1, NCAPG2, ARFGEF1, ABHD18, AOPEP, RAB3GAP1, MSN, SDC3, TANK, CAPZA1,
HAT1, ANGPT1, GAPDH, PHGDH, SSH2, TNFAIP8, YEATS2, SEH1L, UBR3, EEF2, TNPO1, REV3L, STXBP5, LTBP1, EIF4EBP1, EIF4G2, MYDGF, SMC4, POM121C, RAB27A, GCC2, SPAG9, ARHGEF12, PTPN7

Gene set: K562 MK-0752 10UM 24H
